# BRD-A18328003_GDC-0980_HS578T_24_h_0.37_um

Organism: Homo sapiens
Source: Harmonizome dataset LINCS L1000 CMAP Signatures of Differentially Expressed Genes for Small Molecules
Set type: small molecule perturbation
Association: gene-small molecule associations by differential expression of gene following small molecule perturbation
Measurement: gene expression by L1000 assay

Increased expression (87):
MAP3K5, CIRBP, AKAP9, IGBP1, FOXO4, N4BP2L2, P4HTM, DSP, PILRB, GRN, AMDHD2, ITM2A, LTBP1, ARHGEF3, IRS1, F13A1, TJP2, FZD7, NT5E, PDCD4, PIK3IP1, CD44, PAPSS2, COL4A5, SERPINA1,
THBS1, FAM171A1, HECA, DEPTOR, EPB41L4B, SOD2, GLUL, GSN, GAA, LY75, TSC22D1, MXRA7, MAGEB2, FNBP1, PRKCQ, SYNE3, PERP, GLRX, ANKRD36B, ITPRID2, KLHL24, FGF13, 1060P11.3, FHL1, VNN1,
CHN2, SELENOP, RAB40B, F2RL1, TXNIP, PHYH, TFF1, CLDN8, TGFBR3, VCAN, VAV3, OPTN, SAT1, SYNE2, SATB2, NKTR, CSGALNACT1, SOX4, ZNF277, CCNG2, WWP1, HMGA2, CCN2, DRC9, IFITM1,
ZNF91, NOTCH2NLA, ANK3, HTATIP2, PTCH1, DST, GPR37, AREG, FAM8A1, MAP7, F2R, HLA-E

Decreased expression (67):
AK2 AK4 AKR1B10 AKR1C2 ALDH1A1 ALDH3A1 ALDOA ASNS BHLHE40 BNIP3 CD38 CENPU CNN3 COTL1 CTPS1 CYCS CYP4B1 DDIT4 DHCR24 DTL EIF4EBP1 ENO1 FADS1 FOLR1 GALE
GARS1 GINS1 H2AZ1 HLA-DQA1 HMOX1 HSPA6 ISL1 KRT4 LAPTM4B LRRC59 MARS1 MCM2 MCM5 MLLT11 MTHFD2 NME1 NMT1 NRIP1 PCNA PFKFB3 PGAM1 PGC PHB1 PHGDH PLAC8
PLOD2 PNP PPP1R3C PRMT1 PSAT1 PVALB SLC16A3 SLCO1B3 SNRPB TARS1 TIMELESS TUBG1 TYMS UCHL1 VEGFA YARS1 ZWINT
